Silenced gene: LRR1
Species: Homo sapiens
Database: CM4AI KOLF21J CRISPRi Gene Perturbation Atlas, Harmonizome

Up-regulated genes (266):
AARS1, ABCG5, ACE2, ADGRF3, AKNA, ANAPC10, ANTXR2, AP2M1, APOBR, AQP10, AQP8, ARHGEF15, ART1, ASB14, ASMTL, ASTL, ATP5PB, ATP9B, ATRIP, AWAT2, AZIN2, BICC1, BNC1, BTBD8, C10orf67,
C1orf116, C1orf162, C5AR2, C6orf163, CACNG3, CAPN9, CBX8, CCDC154, CCDC61, CCR9, CD48, CDKL5, CES3, CHRNG, CIITA, CLC, COLEC10, COLGALT1, CPED1, CPLANE2, CSPG4, CTSZ, CXCL16, CYP1A1, CYP2A13,
DCAF4L1, DCLRE1A, DEFB134, DLEC1, DMRTB1, DNAAF1, DNAAF2, DPY19L1, DRP2, DUSP16, EBF4, EP400, EPN2, ERICH6, FABP12, FAM209A, FAM50B, FBP2, FBXO4, FBXW12, FBXW2, FCRL4, FEZ2, FGF10, FIBIN,
FLYWCH2, FMOD, FNBP1, FNBP1L, FOXA2, FOXG1, FSHR, FSTL3, GABRB1, GADL1, GDPD3, GFAP, GFI1B, GHRL, GJB3, GLT6D1, GNRH1, GOLGA6L7, GOT1L1, GPR153, GPR26, GPRC5A, GRM6, GUCA1C, GYS2,
H4C13, HAPLN2, HAS1, HCST, HEATR1, HGFAC, HLA-DQA1, HSPB6, IL12RB2, IL18R1, IMPG1, KCNJ12, KCNK4, KCNN4, KDM4A, KLHL13, KLHL34, KLK14, KREMEN2, KRT222, LCT, LGR5, LHFPL7, LIPJ, LMTK2,
LOC122539214, LOC124903233, LPAR5, LRCH1, LY6G5B, LY6G6D, LYSMD2, MAGEB17, MAGI3, MAML2, MCM3AP, MCTP1, METTL1, MGAT4B, MINDY4B, MOV10L1, MRLN, MS4A15, MTLN, MTNR1B, MUC19, MYO18B, NDRG1, NECTIN1, NEXN,
NIPAL4, NLGN4X, NLK, NME5, NOTCH4, NOX3, NOXRED1, NPAS4, NPFFR1, NPSR1, NQO2, NTRK1, NUPR1, NXF2B, OCSTAMP, OPTC, OR14A2, OR14K1, OR2A1, OR51M1, OVOL3, OXTR, P2RX2, PARG, PCDHB1,
PCDHB2, PCSK5, PENK, PIK3R6, PKD2L1, PLB1, PLCXD3, PODNL1, POF1B, PRAP1, PRG2, PROP1, PRR18, PSKH2, PTPN1, RANGRF, RBM33, RCOR1, RDH8, REEP4, REV3L, RSPH10B, RTL5, S1PR5, SAMD7,
SEC22A, SEC31A, SERBP1, SERPINA5, SGK2, SH2D1B, SIAH3, SIX1, SLC22A24, SLC25A41, SLC38A11, SMAD3, SMIM17, SMTNL1, SNTB1, SOSTDC1, SP6, SPACA7, SPATA31G1, SPHKAP, SPINK14, SPNS2, SRGN, SRPK3, STOML3,
STRC, SULT2B1, SULT6B1, SVIL, TAS2R60, TENT5D, THSD8, TIGD3, TLR2, TMEM106C, TMEM132D, TMEM88, TMEM89, TMPPE, TNFSF13, TRIM37, TTC19, TTYH2, TYRP1, UGGT1, UPK2, USH1G, VN1R1, VSTM1, VSTM2B,
VWA7, WFDC6, ZAR1L, ZBTB16, ZDHHC18, ZFAND2B, ZFP14, ZFP3, ZNF141, ZNF217, ZNF436, ZNF615, ZNF675, ZNF724, ZNF768, ZNF98
